Set: DYRK3 knockdown 96h HCC515
Species: Homo sapiens
Database: Enrichr library L1000 Kinase and GPCR Perturbations
Set type: genes differentially expressed after knockdown, knockout, mutation or overexpression of the named gene
Resource: https://clue.io/

Up-regulated or higher (300):
ABCB11, ABCC2, ACSBG1, ACTR5, ADAM17, ADAM3A, ADCYAP1R1, ADRA1D, ADRB3, AFF1, AKAP11, ALDH1L1, ANGEL1, APC, APC2, AQP2, AQR, ARFGEF2, ARIH1, ARMC9, ASIC3, BACH1, BAG6, BAHD1, BBS9,
BCO1, BLCAP, BPNT1, BRINP2, BTBD7, C5, C5AR2, CADM4, CBARP, CCAR2, CCDC106, CCPG1, CD58, CEMP1, CEP152, CEP250, CLCC1, CLCN2, CMTR1, CNOT4, CPLX2, CPVL, CREBZF, CRX, CRYGC,
CSNK1G1, CTSF, CYFIP1, CYP2A7P1, CYP7B1, DCAF13, DDR1-DT, DGCR6L, DHX29, DNAJA3, DNAJB12, DNM1, DSPP, ECH1, EEF1A1, ELAC2, EMC9, EPB41L4A-DT, EPCIP, EPPIN, ERC2-IT1, ERMAP, ERP44, EVI5, EWSR1,
EXOG, FAM131B, FAM174B, FAM182B, FAM204A, FAM8A1, FAN1, FAT1, FBXO24, FCGRT, FETUB, FGF8, FKBP14, FLJ21369, FLJ42627, FMO6P, FN3K, FZD8, FZD9, GFPT1, GIP, GLRA1, GOLGA2, GOLGB1, GORASP1,
GORASP2, GPLD1, GPR107, GPR135, GPR37L1, GRIK5, GRIP1, HCRT, HES2, HHIPL2, HNRNPDL, HOXD12, HPS6, HRH2, HSD17B3, HTR7, HYI, IDUA, IGF2R, IGLV6-57, ITGA2, KCNH1, KIAA1654, KIF5C, KRT37,
LAMA1, LIMD1, LINC00474, LIPA, LOC100131298, LOC100287590, LOC100294145, LOC145678, LPAR2, LPAR4, LRP12, LY6G6E, LYRM9, MAFB, MAP2K5, MBL1P, MCFD2, MEGF8, MINDY2, MPC2, MRM1, MROH9, MRPL41, MSH3, MUSK,
MYH7B, MZF1, NDUFB4, NECTIN1, NF1, NFRKB, NOP14-AS1, NOS2, NOVA2, NPAS1, NPTX2, NRG2, NRIP2, NUCB2, NUDT13, NUP214, NVL, OBSL1, OCLM, OPRL1, OR7C1, OR7E19P, OSGIN2, OTUD4, PBRM1,
PBXIP1, PCDH11X, PCDHA2, PCDHA5, PDX1, PHAF1, PHF3, PKD2L2, PKNOX2, PNPLA3, POFUT2, POMT1, POU3F4, POU4F2, PRPF40A, PSEN2, PSME1, PSME2, PTCD3, PTPN6, PTPRS, RAB40A, RAD17, RALGAPA1, RAP1GAP,
RAPSN, RASAL2, RECQL5, RERE, RFXAP, RIMS2, RNF103, RNFT1, RNLS, ROM1, ROS1, RPL41, RPL7A, RPLP1, RPS13, RPS15, RPS18, RPS19, RREB1, RS1, RTF1, SARDH, SCCPDH, SDK2, SEC14L4,
SEC24D, SEMA3D, SEMG2, SERPINA10, SFRP5, SHH, SIL1, SIRT5, SLC11A2, SLC12A4, SLC22A17, SLC24A1, SLC30A5, SLC6A11, SLC9A2, SLIT1, SNRNP70, SNX1, SOX2, SPAG7, SPAG8, SPATA31C2, SPDEF, SPG11, SPG7,
SPTLC2, SQSTM1, SREK1, SREK1IP1, SRP14, SSTR5, STAM2, STX16, SUPT20H, TAPBP, TBX1, TBX6, TCF12, TCL6, TCP10L3, TERF2IP, TGFB2, THRA, TIGD6, TMED5, TMEM238L, TMEM41B, TMEM94, TNXB, TP53BP1,
TRAPPC9, TRBC2, TTC23, TULP1, TXNRD1, UBE3A, UBR2, UBR4, USP7, VAX2, VENTXP1, VWA8, WDR6, WHRN, WNT11, WNT8B, YIPF6, ZBTB22, ZFHX2, ZNF224, ZNF362, ZNF451, ZNF75D, ZNF770, ZXDB

Down-regulated or lower (300):
AAK1, GUCA1B, ULK4, H2AP, TMEM59L, TMEM151B, EPM2A, CATSPERZ, BTRC, PFKFB4, NOX3, ARHGAP45, ZNF391, GNG13, H3C6, GGA2, ZNF343, MECR, MPIG6B, CDKN2A-AS1, SYNGR4, DNMT3L, IKZF2, INPP5B, DRD2,
ADAM30, GJA9, CCKAR, PYHIN1, SLC5A4, ADARB1, NCOR2, KRT19P2, DOK3, KIR3DL3, CHRM4, AOC2, FRMD8, PCDHB17P, MYO19, PLCB2, ABCG4, KDM4B, ZMIZ2, RNF32, KIF15, CYP19A1, KRT84, KRT35, OSM,
FSTL4, GRB7, SYDE1, TACO1, CPLANE2, SLC7A4, VPS53, LCOR, GJC2, NEU3, NPHP1, PSORS1C1, GABARAPL3, FGF16, ACRV1, KERA, GP6, KRT23, ESPL1, POPDC2, OR11A1, KRTAP5-9, INCENP, RITA1, ASMTL-AS1,
TIMELESS, KIF5A, ROBO4, PLEKHM1, KCNAB3, FOXD2, CHRNE, EXOSC7, CHRNA6, PLOD3, OR5I1, KCNJ9, KLRA1P, TUBA8, METTL2B, MTNR1B, KRT33B, SLC4A5, ADCY1, RXFP3, KCNC4, KIF2C, GMNN, CCNB1, H4C4,
BARX2, KIF4A, ADAM18, PIN1P1, EPHA3, NUDT1, RGSL1, GRB10, FHL2, MCM3AP-AS1, TAS2R4, IFNA5, DPYSL4, KRT76, CABP1, PIWIL2, VWA7, RAD54L, ADAMTSL4, TUBB6, HOXB8, EPB41, CCNF, HTR1D, ZSCAN32,
PLEKHA2, HOXB2, PSG11, IPO9, SLC12A9, BUB1, MAGOH2P, TOP3A, ZNF335, CDCA8, FOXRED2, CCDC30, CRHR2, TRAIP, TRIB3, ABT1, LENEP, GATA2, CDKL5, SGK2, TUB, INSRR, RORB, PREX2, SLC38A7,
CYTH3, KIAA0087, OR6A2, VPS26C, RPS3A, IL22, SLC19A4P, LOC100129648, RAX, GINS3, TYRO3, MUC3A, PRKAR1B, CCDC85B, JPH2, NCAPH2, ABCF2, MARK2, RAD51, NOS1, LIM2, ZFYVE26, WNT10B, KRT32, MCMBP,
TAF5, NRAS, AMELY, GSN-AS1, ZBTB39, TCOF1, FANCE, TADA2A, H2AC15, ARHGEF2, COX10, CDKN2A, DYRK1B, ZNF507, PPP1R3A, NFKBIB, RDH8, MMP17, PDPR, CYP2U1, ASF1B, KCNA2, CENPO, PKMYT1, N4BP3,
SLC30A4, PHF24, AGTR2, TNN, TROAP, IL33R, PRSS53, E2F1, SMARCAL1, ZSWIM1, DLGAP1, PRUNE1, MUC8, B3GNT4, SGF29, COL19A1, STXBP5L, TAS2R7, KIF18B, PLEKHG6, GABRR1, TAS2R13, GTSE1, GRIN2C, KANSL3,
RBMY2FP, ESRRA, RPL5, H2AC16, AUNIP, NOP16, LPCAT3, CD8B, TBC1D22A, OR1E1, TNR, OR2B6, DOCK6, FASLG, TNFSF11, HECW1, TRAV8-3, CDK7, LRCH4, PAX4, KIR2DL1, VENTX, MS4A5, EIF4EBP1, DNAAF8,
DPH2, PRKAG2, OR7E24, FAM224A, GPR137, LGALS14, KPLCE, BIRC5, MGAT5, C22orf46P, BRCA1, FOXN1, EYA3, DRICH1, LOC441601, MPL, SNX27, NPPA, PML, MYO7B, SHMT1, BRD7P3, PKP3, KRTAP1-3, OR7A10,
FAM153A, KCNH4, RNH1, ZNF3, TARBP2, LOC100131532, GRIN2B, PPARG, KIR2DS5, HTT, CPSF4, SIGLEC7, FNDC8, PDZD7, MYO3A, OR12D3, CHAF1A, TOPBP1, HLA-DRB6, CBLB, PHLDB1, ERC1, KSR1, TRAM2, ANKRD34C
